Gene list: TMCC1-AS1-ASO_G0271270_09-DEGs
Species: Homo sapiens
Database: Enrichr library FANTOM6 lncRNA KD DEGs
Set type: genes differentially expressed after knockdown, knockout, mutation or overexpression of the named gene
Resource: https://fantom.gsc.riken.jp/6/

Up-regulated or higher (175):
ABHD15, ACOT8, ACTR6, AIP, AMIGO1, AMIGO2, ANKRD13C-DT, ANKRD46, AP1G2, APLP1, ARHGEF15, ARTN, ASRGL1, ATOH8, ATP6V0E2, B3GNT2, B4GALNT1, BAIAP2-DT, BEX4, CABYR, CAMK1G, CCDC102A, CDO1, CEND1, CHCHD10,
CHRNB1, CHST2, CLCN4, CLIP3, CNFN, COLEC10, CORO1A, CRIP2, DBNDD1, DBNDD2, DLL3, DLX2, DNAJC18, DNAJC4, DOK4, DPF1, DPT, DYRK1B, EFNA3, EFNA4, EGFL7, EIF4A2, ELOVL4, EPB41L5, EPOR,
EPS8L1, F12, F2RL1, FAIM2, FAM174A, FAM50B, FANCF, FCHO1, FGF11, FKBP4, FOXL2NB, FRZB, FSD1, FUCA1, GCK, GFAP, GMIP, GPX3, GPX7, HAGH, HOXA11, HOXA11-AS, HSPH1, HTATIP2, HTR6,
IER3, IL27RA, INA, INMT, INMT-MINDY4, INPP5J, KATNA1, KBTBD3, KCNJ15, KIF3A, KPTN, KYNU, LASP1NB, LIAT1, LINC00452, LINC00886, LINC02381, LOC100130111, LOC101927727, LOC105376805, LRRC49, LRRC61, LYPD1, MANCR, MAPK11,
MCAM, MELTF, MFSD6, MGARP, MGST2, MLF1, MUC12-AS1, NAALADL1, NACAD, NDRG4, NINJ2-AS1, ORAI3, OSGIN1, OTULINL, PAIP2B, PALM3, PBXIP1, PCYOX1L, PIGP, PIK3CD-AS2, PIP4K2C, PKN3, PLA2G3, PLAAT3, PNMA8A,
PODNL1, PPM1N, PROCR, PRRT1, PRSS3, QPCT, REEP2, RFX5, RHOD, RINL, RNFT1, ROGDI, RPL12, RPL13AP20, RPL26P27, RTL5, RWDD2A, SALL2, SAMD14, SERPINB9, SIGLEC15, SLC14A1, SLC2A11, SLC4A8, SLU7,
SMG8, SMIM1, SNCG, SPRED3, STXBP2, SYNGR2, SYT11, TDRKH, TGFB3, TGM2, THEMIS2, TIMP4, TMEM102, TMEM132A, TRBC2, VASH1, VAT1L, WDR54, ZDHHC12-DT, ZFHX2, ZKSCAN2, ZNF287, ZNF365, ZNF414, ZNF667

Down-regulated or lower (491):
SAMD3, LARP4B, CRTC1, PVT1, NTF3, NXN, TBC1D16, PLAGL2, FTX, MEIS2, XPO4, ROR1, VAC14, DTNB, PGAP1, WDR33, RANBP17, DNMT3B, CLEC16A, HSPA12A, ADAMTS19, SNAP25, TCTN2, KIT, CHKA,
ELL, COL13A1, MAP2K7, CDH4, DAB1, ANKIB1, SLC25A26, SDHAP1, MIR138-1, UQCC1, NPIPB5, KLF4, PARVB, RNGTT, PRH1-TAS2R14, LAMA2, RFX2, ZNF43, MPZL1, FARS2, CAMK1D, SMYD3, VPS13D, XYLT1, XPO5,
LMLN, ADAMTS12, PACS2, PDE7B, GSE1, BCL2, TPCN2, RAD51D, TSPAN9, TNIK, DAPK2, CA12, TCEA3, GPCPD1, NAV1, CHRM3, PITPNC1, THRB, PIGG, FNIP2, MDM4, TCF25, ALDH4A1, DAB2, AKAP13,
RNF121, SYNE2, NDFIP2, KLHL29, PSIP1, AGTPBP1, NLGN4Y, NAALADL2, JHY, CTBP2, RANBP10, ZNF26, ARFGAP1, ABI3BP, CBS, NAB1, SIPA1L3, PKD1, C2CD5, AGAP1, RTEL1-TNFRSF6B, CBFA2T2, ATAD5, EPS15L1, CLMB,
MTND6P22, PCNT, ZNF462, CDC42BPA, RPE, RNU6-2, TENT2, KDM4C, NUBPL, VDR, KIRREL3, DENND4C, SZT2, ARFGAP3, ST6GALNAC3, FHIP2B, PARVA, KATNIP, TIMM13, PDXDC2P-NPIPB14P, NPHP4, ST3GAL1, PLCG2, GATB, CNKSR3,
PIEZO1, KLHDC4, CERS6, LPCAT3, MAP2, TTTY14, XNDC1N, TMCC1-DT, VPS13A, SLC16A1-AS1, HDAC9, MTHFD1L, UBE3C, ZNF385D, MGMT, C1orf159, KCNN2, RAI14, TMEM117, CLHC1, PBX3, CDH13, PPARG, EEIG1, PHF21A,
MATCAP1, MAD1L1, SUPT3H, DYNC1H1, UBE2E2, PRIM2, RAB12, SNTG2, TRAF3IP2-AS1, HELZ, TSPAN5, EVL, CDK14, PLEKHA1, COL27A1, BCAS3, KALRN, ABCA2, PRR4, AFDN, DENND1B, PKD1P6, PTPRM, CEP131, URB1,
ZNF25, GPHN, SERPINE1, MTND6P4, ZNF333, ZEB1, METTL22, SLIT3, SLC39A11, DPF3, DSEL, WDR27, SBF2, ADAM33, TK2, RTEL1, NAGLU, HERC1, PIK3CB, CDHR3, DZIP1L, COL16A1, COL11A1, QTRT1, WNT5B,
SPATA13, PC, HERC2P9, GLIS1, SCD5, MAPRE2, ARHGAP26, PUSL1, COBLL1, MBOAT1, ARMH3, RASGRF2, PMS2P3, OSBPL5, DIP2C, TDRP, LSAMP, ARHGEF7, MIPOL1, DGLUCY, NVL, TRAPPC12, ADGRB2, RAI1, STX8,
GNAZ, ITFG1, PTPN13, HIP1, SCAPER, EHMT1, LARP1B, FAM86B3P, PKN2, CDKAL1, PDK1, CACNA1C-IT2, LINC00472, SGSM2, PRR7, WDR90, ST7-OT3, EFEMP1, CABIN1, RPS6KA5, EDEM3, RASA2, DLEU2, FBN2, HLCS,
PITPNM2, MBOAT2, B3GALNT1, ST3GAL3, RIPK1, ENOSF1, CLCN5, EXOC6B, NBEAL2, NCOA2, SAMD5, RALGPS2, LINC00680, MITF, FBXL7, SLC4A7, ATG5, EVC, RNF169, ANO4, ANKAR, STK10, NPRL3, PPP2R3B, PARD3,
DCAF4, KRT19, MEG3, ATG3, PID1, UST, TRAPPC9, ADAMTSL1, ADAMTS2, DNAJC10, EOLA1-DT, MIR924HG, THSD4, INPP4A, EXT1, CLPB, NCEH1, STARD9, SMG1P3, ABHD17C, GPC6, MIR99AHG, MVD, NSD2, BMPR1B,
NPAS2, SNX8, MAGI1, FSIP2-AS2, GOT2, PLXNA3, SLC20A2, TBC1D19, ALPK1, BRCA2, SLC26A6, UBASH3B, CSMD2, MSC-AS1, ANAPC4, ACYP2, AUTS2, PTDSS1, ABTB3, BMS1P4-AGAP5, PARN, TET1, LAMA3, MACROD2, RPA1,
MICU3, DNAAF10, SLC7A5P1, SH2D5, ZNF680, FADS3, EGFR, MAGI2, TONSL, RPS6KA6, PTK2, DISC1, SLC9A9, PAN3, PARD3B, FHIP1B, WASHC5, CAPZB, TMTC2, PDXDC2P, FERRY3, OSBPL10, ZNF300P1, HACE1, SEMA3C,
EP400P1, CLCN6, STC2, SUGP2, KATNBL1, IGF2BP2, STEAP3, GK, WWOX, EEFSEC, CARS2, BTRC, STRIP2, ZNF730, RAD51B, SEMA3A, NBAS, KHDRBS3, TMEM201, SS18L1, NF2, WDFY2, DNAJC1, STRA6, STXBP5,
DVL3, CAMKMT, CPNE7, NCOR2, ARID5A, KMT2C, RASA3, RPTOR, RGCC, CCDC142, RREB1, BMS1P4, GUSBP11, STXBP4, SVEP1, ST7-OT4, ABHD17A, LONP2, C9, SLIT2, SNX19, GPI, PCSK5, MAML3, AHI1,
PTBP2, SSBP2, RIPOR3, GLI2, COL12A1, CUX1, CRPPA, ANKRD36B, SMG6, SPHKAP, VPS35L, NUP93, MINDY4, RGS2, ZRANB3, MACROD1, BNC2, EPN2, BIRC6, COL6A2, NALF1, UBAP2, SEMA6A, MAPK8IP3, CCDC57,
NFIA, RGS5, TLK2, FRMD5, MAP3K14, TLE1, NLRC5, CADPS, MMADHC-DT, ARHGAP6, PRKCA, SMG1P1, ARHGAP10, LINC03009, SLX4IP, PHACTR1, CCDC144BP, SCLT1, STX18-AS1, OPHN1, CEP83, UTY, ADCK5, AFF3, TRPM4,
SND1, CASK, HECTD4, TAOK1, TCTN1, SGIP1, FAR2, KIAA0586, SDHAP2, THBS2, FAM86HP, APOO, STAG1, KCNQ5, GRIK2, IGFBP3, MIR193A, TYW1, POLE, PTGS2, PRKG1, NF1, SYMPK, LOC401312, TSHZ2,
TLN2, TTC7A, ZNF506, PRKN, CEP112, PABIR3, PLPP3, MCTP1, MON2, TNS1, SHANK2, LOC105372522, MIR155HG, CCDC149, SPIDR, TBC1D5
